methoxychlor 4115 mouse GSE23725 sample 3235
Mus musculus, Enrichr library Drug Perturbations from GEO

Study: GSE23725
Set type: genes differentially expressed after treatment with a drug or compound
Resource: http://www.ncbi.nlm.nih.gov/geo/

Up-regulated or higher (346):
Nedd4, Arl3, Gnb2, Nme2, Gnai2, Plin3, Snhg8, Eef2, Gstm2, Anapc5, Ftl1, Dnmt1, Cbx6, Atp5f1d, Rpl7a, Psap, Mtch1, Sqstm1, Smpdl3b, Zfp687, Foxl2os, Misfadt, Hsp90b1, Trim28, Stard10, Nudc,
Tecr, Cyb5a, Gm14226, Snx17, Setd5, Kdelr1, Nans, Nsfl1c, Mdk, Rps14, E330037M01Rik, Timm44, Bicc1, Ppp1ca, Yap1, Rpsa, U2af2, Pkm, Eif4a1, Vps72, Actb, Otub1, Mta2, Psme1, Rps2,
Serpinh1, Rpl18, Id1, Pcolce, Dnajc7, Foxp1, Hmgb1, Mt2, Gm4354, Ap2s1, Mtmr14, Padi6, Pdia3, Gm11847, Elobl, Strn4, Cfl1, Sned1, Tex15, Fam168b, Zfp362, Dgkz, Rpl11, Nucleolin, Arap1,
Gas6, Prpf19, Lypla2, Ppm1g, Rab13, Fxyd1, Ythdf2, Pou5f1, Rabac1, Atic, Prmt1, Rab4b, Lgals1, Renbp, Tgm2, Fus, Cst12, Ap2m1, Sorbs3, Hspa4, Rbms1, Tapbp, Ube2h, Lgals9, Ube2s,
Ssbp3, Hdac3, Ctsd, Gapdh, Ndufv2, Ifi27l2a, Dhx9, Lgals3, Tmed9, Mt1, Slc3a2, Tomm40, Pla2g5, Alyreffm10, Parg, Mest, Mrpl4, Tmem205, Rps10, Ndufs8, Rpl17-ps10, Hnrnpl, Eif5a, Rars1, Snrpa,
Ppp4c, Fbxl19, Zp1, Lgals7, Ppib, 2610319H10Rik, Gm12508, Fkbp10, Srsf5, Mknk2, Gm8225, Ei24, Ndufa13, Pfdn6, Get3, 6720475J19Rik, Ogfr, Islr, Gm4076, Col6a1, Bscl2, Aqp5, Hmg20b, Pim3, Col6a2,
Triobp, Phb2, Acin1, Chchd10, Sf3a2, Itgb5, Myl6, Rcn3, Crlf2, Ptms, Nfe2l1, Hnrnpul2, Fmnl2, Ccnl2, Skp1, Ywhab, Taf6l, Csnk1g2, Mmp14, Rfpl4, Mapk3, Sparc, Fkbp2, Gbp2, Emp3,
Rpa1, Ahsa1, Fbxw8, Tmem259, Rps11, Dynll2, Nab2, Ociad1, Ddit4, Mtx1, Glmp, Klhdc3, Gm16374, BC034090, Brd2, C1qa, Amhr2, Sptan1, Gstm1, Pfn1, Mbd3, Hnrnpu, LOC100505088, Nudt3, Lsp1,
Gabarapl1, Ube2c, Tmem98, Xist, Serpina3g, Plec, H19, Trappc3, Set, Gm5805, Psmb6, Gigyf1, Calr, Alad, Krt19, Phlda3, Ccnd2, Rpl28, Setd1b, Aamp, Safb2, P4hb, Laptm4a, Ap1s1, Hoxd9,
Rps15, Tle5, Crip1, Scand1, Tubb2a-ps2, Zc3h11a, Ptk7, Rrp1, Cactin, Park7, Macroh2a1, Pam, Scarb1, Rab5c, AU015836, Gm8801, Cadm4, H1f0, Abhd4, Gm2710, Arf5, Slc6a9, Cic, Ppp5c, Ssbp4,
Dtx2, Clu, Arl6ip1, Hsp90ab1, Myo18a, Actn4, Mad2l1, Scara3, Pacsin2, Sec61a1, Ifitm2, Gm12481, Lmnb1, Agpat1, Atf5, Lzts2, Igfbp5, Irx3, Soat1, Tmem86a, Ptges3, Stip1, Eif4g1, Pacs2, Gabarap,
Gm10709, Tcf3, Rogdi, Cct7, Tkt, Erdr1x, Ptprv, Ehmt2, Anp32a, Cela3b, Arpc4, Psmc5, Dcpp2, Htra1, S100a11, Bax, Rpn1, Elof1, Hspa5, Midn, Col1a1, U2af1, Tmem176a, Fam98b, Nutf2,
Tenm4, Aldh1a2, LOC100503611, Fkbp8, Ldhb, Stub1, Irs1, Apoe, Arl2bp, Arpc1b, Gtf2f1, Cnot12, Etfb, Oaz2, Psmc3, Pld3, Atp1a1, Ppp2r1a, Gm5643, Cdk16, Gpc1, Nop58, Fads2, Procr, Nfix,
Hnrnpul1, Rpl14, Pabpn1, Igfbp4, Isyna1, Stx4a, Rnf167, Khsrp, Bcl2l10, Thrap3, Vdac1, Dennd2b, Capns1, Sars1, Gpbp1l1, Nap1l4, Bcam, Fbl, Mpst, Pbxip1

Down-regulated or lower (254):
1200015M12Rik, 2410006H16Rik, 3930401B19Rik, A130040M12Rik, Actr3, Adh1, Aimp2, Akr1a1, Akr1b1, Akr1b7, Alyref2, Amfr, Ano1, Anxa5, Arhgdia, Armcx2, Armcx3, Arrdc3, Arxes2, Atp5f1b, Atp5me, Atp5mk, Atp5pb, Atp6v0d1, Atp6v1c1,
Atraid, Bag3, BC031181, Bfsp1, Bhlhe40, Birc5, Bnip3, C1s1, Capza2, Cav1, Ccdc142, Ccdc3, Ccl19, Ccl2, Ccnk, Cct5, Cd24a, Cd9, Cdc34, Cep170b, Chchd1, Chchd2, Chmp4b, Chsy1, Cisd1,
Cited2, Cnih1, Cnot1, Colec11, Commd3, Cop1, Cops9, Cox5a, Cox7a2, Cox7a2l, Coxfa4, Csnk2b, Csrp2, Cstb, Ctsh, Cyp11a1, Dag1, Degs1, Dhx15, Dnajb9, Dnpep, Dppa5a, Dpy30, Dusp1, Eif1b,
Eif3i, Emilin2, Enpep, Ep300, Epas1, Ephx2, Ereg, Fads1, Faf1, Fam162a, Fat1, Fdps, Fdx1, Figla, Fkbp3, Fnbp1l, Fndc3b, Fzd1, Gem, Gkap1, Gm10221, Gm12191, Gm13363, GM19558, Gm2044,
Gm3150, Gm6402, Gm7334, Gm9790, Gng12, Got1, Gpx1, Gsn, Gtsf1, Gyg1, H3f5, Hint1, Hmgn1, Hs3st1, Hsd3b1, Hspe1, Hycc1, Iars1, Idh1, Ier3, Ifitm1, Igfbp7, Igkv6-23, Inha, Itm2c,
Itpr1, Jagn1, Jtb, Kbtbd2, Kpna2, Lcn2, Ldha, LHFP, Llgl1, LOC100048884, Lrrc8a, Ly6a, Lyz2, Map2k1, Mcpt1, Mdfic, Mdh2, Med28, Mmadhc, Mmd, Mmp2, Mmp3, Morc2a, Mpc2, Mpzl1,
Mrpl12, Mrpl43, Mrpl9, Mup10, Mup7, Mylip, Naca, Nbdy, Ncoa4-ps, Ndrg4, Ndufa1, Ndufb5, Ndufb9, Ndufs2, Ndufs5, Ndufs6, Nfil3, Nlrp5, Nop10, Nptn, Nupr1, Ooep, Paip2, Parp12, Pcsk6,
Penk, Pgam1, Pgk1, Phldb2, Polr2g, Polr2i, Polr2k, Polr2l, Ppp4r1, Prkar2b, Prss35, Psmb2, Psmb4, Psmb7, Psmd6, Psmd8, Ptgds, Rab5if, Rap1b, Rapgef2, Rbm7, Rbpms2, Cck, Rpl22l1, Rpl32,
Rpl36al, Rpl9, Rplp2, Rps16-ps2, Rps27l, Rps3a1, Rps7, S100a4, S100a6, S100g, Saa3, Sar1b, Sat1, Scd1, Selenoh, Selenop, Sfrp2, Sgk1, Spp1, Slc36a4, Slc39a1, Smad2, Smim13, Snrpe, Snu13,
Spcs1, Sptssa, Srgn, Suclg1, Sumo2, Me1, Thbs1, Timm17a, Tmco1, Tmem131, Tmem147, Tmem184b, Tmem45a, Tmem50a, Tomm20, Tor1aip1, Tpi1, Trappc2l, Tsg101, Ttyh3, Txndc17, Ubac1, Ube2e1, Vbp1, Vdac3,
Vkorc1, Wbp2, Xlr4c, Zfas1
